Set: AC-10-PK69_10uM
Species: Homo sapiens
Database: Harmonizome dataset NIBR DRUG-seq U2OS MoA Box Gene Expression Profiles
Description: Dose=10uM, Etoricoxib, Cyclooxygenase-2 Inhibitors;Non-Steroidal Antiinflammatory Drugs targeting PTGS2 (Novartis, 123619)
Link: https://pubchem.ncbi.nlm.nih.gov/compound/123619
Set type: drug perturbation
Association: gene-drug perturbation associations by differential expression of gene following drug perturbation
Measurement: gene expression by RNA-seq

Increased expression (26):
- MT2A (metallothionein 2A)
- TGM2 (transglutaminase 2)
- KISS1 (KiSS-1 metastasis suppressor)
- MYL2 (myosin light chain 2)
- ITGB5 (integrin subunit beta 5)
- HMGA1 (high mobility group AT-hook 1)
- PHC2 (polyhomeotic homolog 2)
- RNF145 (ring finger protein 145)
- HDAC5 (histone deacetylase 5)
- TIMP1 (TIMP metallopeptidase inhibitor 1)
- DNMBP (dynamin binding protein)
- ITGA3 (integrin subunit alpha 3)
- VGF (VGF nerve growth factor inducible)
- SYTL3 (synaptotagmin like 3)
- CCN2 (cellular communication network factor 2)
- PPIB (peptidylprolyl isomerase B)
- ATP6V0B (ATPase H+ transporting V0 subunit b)
- ETV4 (ETS variant transcription factor 4)
- RHOF (ras homolog family member F, filopodia associated)
- SCG5 (secretogranin V)
- FOSL1 (FOS like 1, AP-1 transcription factor subunit)
- TM4SF1 (transmembrane 4 L six family member 1)
- EPHA2 (EPH receptor A2)
- FXYD5 (FXYD domain containing ion transport regulator 5)
- RHOG (ras homolog family member G)
- SMAGP (small cell adhesion glycoprotein)

Decreased expression (24):
SH3D19, FDFT1, SCD, S100A10, ACTG1, ERG28, TPM1, AP1M2, WNT11, PDLIM1, DHCR7, TMSB4X, LMBR1, EDN2, FADS2, MSMO1, AKIP1, CPA4, SNAPC1, HMGCS1, P4HA2, MUSK, PFDN1, NEFL
